Set: CPC009 MCF7 24H-BRD-K01834163-10.0
Species: Homo sapiens
Database: Enrichr library LINCS L1000 Chem Pert
Set type: genes differentially expressed after treatment with a drug or compound
Resource: https://clue.io/

Up-regulated or higher (112):
AASS ABAT ABCA1 ABCA5 ABCF3 AHNAK AHSA1 AICDA ALDOB AMT AMZ2 ANKRA2 ANKRD12 AP1M2 APBB2 APEH APOB ARHGAP25 ARPC2 ASF1A ATG9A ATP9B B3GALT1 B3GALT2 BHLHE40
BLCAP BLM BMP3 BNC2 BTN3A3 C11ORF48 C6orf62 CA5BP1 CACFD1 CARD10 CASKIN2 CCNF CCR3 CCR9 CD209 CD81 CD93 CDH15 CDHR1 CDKN2A CENPM CGGBP1 CHMP1B CHN2 CIRBP
CLN3 CNPY2 CPNE6 CREB1 CREB3L1 CRTC3 CRY2 CTBS CTNS CYLD DBNDD1 DDX18 DKC1 DNMT1 DPYD DTL DTNB DUSP26 EP300 ERAP1 ERGIC3 ERLIN1 GAA GBX2 GINS4
GIPR GNAI3 GNL3LP1 GRN GSK3A H2BC8 HADHA HOXA11 HRC HSPA13 HSPH1 KCND3 KCNK7 LAMP5 LAX1 LOXL1 LYRM1 MAP3K12 MBNL2 MELK METTL4 MISP NOC2L NRF1 OR2W1
PMM2 PROS1 PTK2B RPAP1 SH3BP5 SLC35F6 SMC1A SYNGR3 TMEM258 TWF2 USP14 YJU2

Down-regulated or lower (75):
- IFI44L (interferon induced protein 44 like)
- TRAM2 (translocation associated membrane protein 2)
- ARIH2 (ariadne RBR E3 ubiquitin protein ligase 2)
- PDE4DIP (phosphodiesterase 4D interacting protein)
- BRD3OS (BRD3 opposite strand)
- HUNK (hormonally up-regulated Neu-associated kinase)
- ALDH3B1 (aldehyde dehydrogenase 3 family member B1)
- IDUA (alpha-L-iduronidase)
- ARHGAP35 (Rho GTPase activating protein 35)
- CHRNA4 (cholinergic receptor nicotinic alpha 4 subunit)
- PIK3R4 (phosphoinositide-3-kinase regulatory subunit 4)
- NR4A3 (nuclear receptor subfamily 4 group A member 3)
- PPIA (peptidylprolyl isomerase A)
- APBB2 (amyloid beta precursor protein binding family B member 2)
- FGF14 (fibroblast growth factor 14)
- BEX4 (brain expressed X-linked 4)
- MAPRE3 (microtubule associated protein RP/EB family member 3)
- FEZ2 (fasciculation and elongation protein zeta 2)
- IL1R1 (interleukin 1 receptor type 1)
- GM2A (ganglioside GM2 activator)
- AOX1 (aldehyde oxidase 1)
- CCDC91 (coiled-coil domain containing 91)
- PPFIBP2 (PPFIB scaffold protein 2)
- DLGAP2 (DLG associated protein 2)
- ATP2A3 (ATPase sarcoplasmic/endoplasmic reticulum Ca2+ transporting 3)
- ALG8 (ALG8 alpha-1,3-glucosyltransferase)
- GREM2 (gremlin 2, DAN family BMP antagonist)
- TRPM3 (transient receptor potential cation channel subfamily M member 3)
- CDKN1A (cyclin dependent kinase inhibitor 1A)
- IGF2BP2 (insulin like growth factor 2 mRNA binding protein 2)
- DPT (dermatopontin)
- PRDM2 (PR/SET domain 2)
- MARS1 (methionyl-tRNA synthetase 1)
- IGF2R (insulin like growth factor 2 receptor)
- CTSE (cathepsin E)
- TOX4 (TOX high mobility group box family member 4)
- ATP6V0A1 (ATPase H+ transporting V0 subunit a1)
- CNOT8 (CCR4-NOT transcription complex subunit 8)
- KCNQ2 (potassium voltage-gated channel subfamily Q member 2)
- DUSP7 (dual specificity phosphatase 7)
- TRD (T cell receptor delta locus)
- CPSF7 (cleavage and polyadenylation specific factor 7)
- SLC25A4 (solute carrier family 25 member 4)
- TM4SF1 (transmembrane 4 L six family member 1)
- IGFALS (insulin like growth factor binding protein acid labile subunit)
- CYP51A1 (cytochrome P450 family 51 subfamily A member 1)
- ITPR1 (inositol 1,4,5-trisphosphate receptor type 1)
- GYG2 (glycogenin 2)
- BAZ2A (bromodomain adjacent to zinc finger domain 2A)
- ATXN2L (ataxin 2 like)
- HUS1 (HUS1 checkpoint clamp component)
- MTCL1 (microtubule crosslinking factor 1)
- ANK1 (ankyrin 1)
- PHC1 (polyhomeotic homolog 1)
- DUSP3 (dual specificity phosphatase 3)
- GABBR1 (gamma-aminobutyric acid type B receptor subunit 1)
- TAPBPL (TAP binding protein like)
- TG (thyroglobulin)
- KDM4A (lysine demethylase 4A)
- AFF1 (ALF transcription elongation factor 1)
- TAX1BP1 (Tax1 binding protein 1)
- COPS8 (COP9 signalosome subunit 8)
- CNOT3 (CCR4-NOT transcription complex subunit 3)
- GPLD1 (glycosylphosphatidylinositol specific phospholipase D1)
- ATG5 (autophagy related 5)
- LSM14A (LSM14A mRNA processing body assembly factor)
- PDE6G (phosphodiesterase 6G)
- NPHP4 (nephrocystin 4)
- FTSJ1 (FtsJ RNA 2'-O-methyltransferase 1)
- NPM1 (nucleophosmin 1)
- IKZF1 (IKAROS family zinc finger 1)
- COL4A3 (collagen type IV alpha 3 chain)
- COA1 (cytochrome c oxidase assembly factor 1)
- IFT81 (intraflagellar transport 81)
- MCTP1 (multiple C2 and transmembrane domain containing 1)
